# A549 BMS-265246 100NM 24H

Organism: Homo sapiens
Source: Enrichr library Sciplex Drug Perturbation Signatures 2025
Set type: genes differentially expressed after treatment with a drug or compound
Resource: https://jaspar.elixir.no/

Up-regulated or higher (498):
HACD2, CASP8, GTF3C4, NCEH1, ZMYM4, DDI2, EVA1C, CSNK1G3, WNT7B, SCFD2, COL5A2, PARD3, EIF3H, MAVS, PSMB6, PROCR, ABCC1, AKAP1, STIP1, STK10, PPP1R12B, PFN1, CALR, MYBL1, OPA3,
GNAS, MDN1, RSPO3, SMG7, ANP32B, GAPDH, ZFP36L1, SPTBN1, TBC1D5, DIPK1A, VGLL3, BACE2, PPP3CA, PERP, SNTB2, GPD2, KIF5B, PLD5, MELK, CNTN1, AGMO, MAP1B, ATXN10, SH3GLB1, PACSIN2,
TSPAN4, RPS3, MORC4, SERPINA2, SYNJ2, CEACAM19, SYT1, CHCHD3, SLC6A6, NRDC, CALM1, DLG1, SLC4A7, EP400, SRC, S100A4, ADIPOR2, TPD52L1, H4C3, BRCA1, CRLS1, NBAS, ABCC2, TERF2, NUFIP2,
POLN, TGFBR3, TBC1D14, TERF1, DGKD, PRKDC, NSMCE2, FAM120C, ATMIN, KPNA3, CLTA, CXXC1, GALNT15, ARL6, PON2, ZNF618, ALDH1A1, TMED7, CNOT12, TMEM205, SYCP2, CWC27, PHIP, KDM2B, BCL7A,
HERC4, UGGT2, CATSPERB, VKORC1L1, KRT8, FGFR1, DMPK, SF3B2, HMGCS1, TPCN1, TFDP2, TFPI2, EFNA5, GLG1, MECR, AP4S1, KLHL36, MOSMO, GGCX, ATXN2L, ARHGDIA, CENPF, RNF157, LASP1, SMC4,
SELENOF, CEP192, RAB33B, SCAMP4, RCAN2, BUD23, ADPGK, GSR, URI1, RARB, PUM3, LRRFIP1, ZC3H13, ANKRD28, RPLP2, SLC12A2, CYFIP1, ELF3, NAMPT, EDA, ZC3H3, MPZL1, PRKAA1, RPL37, PTGES2,
MIA2, APRT, AKR1B10, HIF1A, DDX54, RSF1, DPY19L4, ATL3, RBPMS, DNMT1, COG8, ZFAND6, PDIA4, ACTN4, TSKU, SON, SLC35B4, NEDD9, LPP, IGFBP4, CAPNS1, VCP, GABRB3, DHX33, SCAF8,
ATP7A, TCP11L1, RPL4, PHKA1, RNF19A, SRPK2, RNF213, CAMK2D, TAPBP, CCND3, PAQR5, GNPDA1, ACTR2, LOC112694756, UCHL1, LRRK1, RPLP1, ERC2, DNASE2, MAP7, NR3C1, GAA, PPP1R7, HOMER2, CUEDC1,
FRYL, ATP1B1, TRPA1, TP63, TUFM, MTPN, WDR54, CLIP2, DCBLD2, TBC1D8, SLC20A1, CLMN, RBM15, ZNF326, CYP24A1, MTR, RYK, SMOC1, FAT1, FASTKD1, UBR5, NAGLU, PRELID2, RAD18, FSTL3,
WNK1, PDE4D, AKR1C1, FGD6, SEL1L3, RNF13, EIF5B, CAND1, MACF1, BRI3BP, CDC50A, MED12, ARHGAP18, CDK19, RINT1, TRAP1, SCRN1, SLIT3, ARHGAP32, POM121, ACADVL, ZSWIM7, VOPP1, FBH1, ILF3,
TRAM1, DNM1L, KRT18, SYNE2, HSPH1, NADK, NOL8, DHCR24, THSD7A, MPRIP, NFE2L1, ADCY8, FKTN, STT3B, BTBD7, PPP2R2C, MYO1E, PLEC, S100A10, GSTP1, VIM, FMNL2, TMCC1, TOR1AIP2, LONP1,
DIAPH3, ATP11B, KDM2A, KPNA6, GPS1, ASXL2, CD151, MAML2, B4GALT5, DCP2, TNS3, HS2ST1, SHARPIN, DST, ZFHX3, INTS7, RBMS1, ELOVL5, EBNA1BP2, TACC1, KRT81, WARS1, MAPK1, BICDL1, GTF2I,
RPS23, FOXK1, RPLP0, RBFOX3, RBM33, SLX4IP, CHD6, IDH3B, PMEPA1, CEMIP, SRGAP2, IGSF11, ANKRD33B, CEACAM6, ALDH3A2, TEX10, DNAJB14, TMPO, PCYOX1, RPL28, GULP1, PPIB, COX6C, P3H2, CDK5RAP2,
ARHGAP21, NPRL3, CCT3, AHNAK2, PTMS, RPL13A, PTPRK, SMURF1, RNF43, RPL6, GLI2, LRRC58, HEATR5A, EXOC6B, ZMYND8, CENPP, ABCG2, SLC3A2, RLF, TNFSF15, CPA6, NR6A1, RAN, UBE2H, BICC1,
MTDH, CYRIB, BLM, CAMKMT, COL18A1, NFYC, MRPL30, TAF3, CPNE4, COMMD10, SFT2D2, RPS6, CCDC57, RPL23A, MICU2, NEK9, DIDO1, SRRM1, SCD, MEGF9, TPI1, BLTP2, COX5B, STK38, LSG1,
HSP90AA1, TNS4, ADGRL2, GLIS3, ERG28, SYNGR2, C1GALT1, LIMS1, METAP1D, RPN2, AKR1C3, DCP1A, AGPS, FAU, NSRP1, GIT2, CLPX, KPNB1, CHKA, TMEM245, WWTR1, SEC22C, PTEN, KNTC1, MFSD11,
EFR3A, ASPH, POLA1, NRP2, DCAF7, EYA4, KDELR1, TMBIM6, TASOR2, LAMP1, MRPL19, GTSE1, RSL24D1, PRR11, PKM, NUDC, BZW1, RPS24, LACTB2, ANXA1, NPM1, DOCK7, COA1, NRCAM, MICAL3,
CHD1, PEX26, ASCC1, TKT, SETBP1, S100A6, DENND4C, LGALS3, GALNT10, MMP28, TM4SF1, KIAA0232, CST3, ERGIC1, DHRS7B, KIF21A, PSMA1, RPS4X, PUDP, MGST3, FLVCR1, PLOD1, CD81, WDR43, ZBED5,
DNAJC8, UCP2, TBC1D4, TFCP2, THSD4, LHFPL2, PRRC2C, IQGAP2, TTF1, LDHB, STRBP, EPB41L1, ATL2, CLASP2, FADS2, COX6A1, ARID1B, MAP3K1, CELSR1, KIAA1958, IARS2, CLU, ATP5MK, AREG, DHX15,
RPL15, ABTB3, PRMT1, ALG8, MALT1, HSD17B12, LAMC1, PHGDH, USP9X, NEIL3, CYTH1, RFX7, CPSF2, GEMIN5, NOTCH3, RNASEH1, SIL1, ARL4C, TEAD1, ATRX, SEC62, PKN2, DSTYK

Down-regulated or lower (499):
ZBTB4, RORA, TMX4, STAG2, ARID1A, KIFC3, MAPK1IP1L, ELF2, PRPSAP2, MYO10, PIGF, CBFA2T2, FNDC3B, ACTG1, USP33, ADNP, NHP2, MCU, FBXL2, RAI1, FAM107B, TENT2, ZFAND3, PHF21A, USP32,
MAP2K4, GOLM1, TANC2, SLTM, P3H4, SLC38A2, CP, CEMIP2, HNRNPH1, NOP56, PLEKHH2, RPL3, LARP1, ERC1, MYO1B, CCDC91, ZNF398, YWHAZ, ATP2A2, PKN1, SGMS1, LSM14A, IKBKB, BAZ1A, RAP1B,
LHPP, AKAP12, LPGAT1, KATNBL1, VRK2, DYNC1H1, MLLT3, RHPN2, CNTNAP3B, RBM6, TNRC6B, SLMAP, CNST, COPA, SLC22A3, KIF4A, NMT1, NLK, IRF3, ANK3, FBXO17, ATP6V0E1, SH3D19, KCNT2, RANBP17,
EIF4G2, KLHL5, PLCB1, CNOT10, ARHGEF2, RIN2, DHRS3, UBE2K, FGG, SENP6, MRTFA, IGF2BP1, CLASP1, PUM2, IST1, WAC, LMNA, KRT7, PSMB5, DENND1A, CHFR, NT5C2, SPIRE1, TMEM41B, FN1,
SLC39A11, ZNF281, PCCA, ILRUN, AKR1C2, WDR72, SCFD1, RECQL, TFPI, DNAAF9, CACNA1D, SPOP, PRC1, TAOK1, ALDH3A1, TRIM37, DOCK5, FGA, OPHN1, FANCC, RIC8B, FBXL20, PLCB4, UBE2E1, CFLAR,
RILPL1, EZR, TNKS, NTN4, MYO18A, SFMBT2, SQSTM1, GPRC5A, SLC7A11, TPX2, OGA, INTS1, ICE2, ATN1, TXNRD1, DYRK1A, RPS21, VPS51, KLF12, JUP, VMP1, MAP3K20, TRIO, GABPB2, EML4,
DDX6, RTN3, WRN, RDX, TMEM165, SLC7A5, VSIG10, PLA2G4A, GEN1, QRICH1, ITGAV, BMERB1, HECTD4, MKI67, NCOA2, MAP4K3, SEC24A, PDLIM5, FGB, SLC9A8, KLF6, STRN3, NOSTRIN, GOLGA4, SLC35F3,
CTBP2, RNF216, ABL1, C5, PDE8A, MYOF, MUC5B, EEF2K, ANXA2, MLPH, CTSD, ZZZ3, XPO1, MAPK6, EIF1, ASH1L, NFIA, OSMR, BIRC6, LMBR1, THOC2, AUTS2, CORO1C, PLD3, MORF4L2,
IL18, USP53, TMEM123, BMPR1A, NSD1, ADGRG6, MORF4L1, YWHAE, RNASE3, RBM3, RPS11, CNOT4, RALY, KANK1, FTO, NUCB2, RPTOR, PCED1B, PBX1, METTL16, RPS16, NHS, SSH2, BRIP1, KTN1,
MSH2, MYADM, MBTD1, TXNDC11, TTC17, DDX52, KYNU, TPST1, SHANK2, PTGR1, FOCAD, SPAG9, SMURF2, RPS8, ACYP2, DLGAP3, AGR2, SNX1, SLC25A21, PPARG, UNC13B, SLC45A4, MRPL13, DIP2B, BRAF,
GALNT11, SHLD1, IGF2BP3, FTL, NINL, ACER3, TNRC18, INPP4A, CAB39, RSRC1, DCLRE1C, IGFBP3, ARHGEF28, DEAF1, STAT6, CRK, RAB3GAP2, CCDC88A, C2CD5, SRSF4, ACTR3, TM9SF4, CKAP4, HNRNPC, TRAPPC12,
HP1BP3, RBM39, BTAF1, PER2, SLC25A2, HSPA5, RPL18, ZNF652, CRIM1, DAPK1, AP2B1, SPATS2, GPX2, GGNBP2, EHBP1, BMPR1B, MAP3K14, DOCK1, CENPO, HIP1, ETFA, LGR4, UBL4A, DENND5B, ZXDC,
PTCD3, ARF4, ARHGAP5, USP3, TXN2, SIPA1L3, IER3, APBB2, MAML3, SUMF1, EPB41, RPS6KC1, POGZ, RAB11FIP3, NBEA, LRCH3, PAIP2, RAP1GAP2, ADAM17, SMARCC1, TPM4, FILIP1, TMEM120B, NF1, R3HDM2,
CACNA2D1, ZNF207, PCDH9, PPP1R9A, ARL15, SLC12A6, PALLD, NBDY, EP300, HERC1, PAPSS2, RPS19, TLN1, ARHGAP26, AKAP10, MTHFD1L, ATG4B, PAN3, ACSL3, CAMK1D, KMT5B, SLC25A37, EPRS1, KLF3, PAPPA,
GCLC, RRBP1, STK24, ZDHHC20, PTK2, RIOK3, HBS1L, NRF1, REV3L, AGAP1, NFAT5, NRP1, EEF1D, QSER1, IBTK, CYB5B, ANKH, CS, VPS54, MINDY2, PIK3C2A, PCBP2, PDE3A, SLC2A13, SPRED2,
ERCC1, FNBP4, ATXN1, PACS1, EDARADD, BCAS3, DNM1, TSG101, MTUS1, ATOSA, ZC3HAV1, ZSWIM6, TOM1L2, FAM222B, DDX56, CREM, KPNA4, XRN1, MUC5AC, SEC23IP, DPY19L1, SNX9, CTNNA1, PPP2R5E, EIF2AK3,
MBNL1, ABHD18, DENND4A, ARFGEF1, FAM20B, MPV17, MEIS3, HKDC1, GPCPD1, ZNF609, COL4A5, CUX1, GRAMD1A, CHD9, STAT3, SVIL, LUC7L, USP34, CXCL5, GPATCH8, ADAMTS10, BRD4, POU2F1, UNK, PAWR,
LRSAM1, AKAP13, RBM47, PIP5K1A, SLC16A4, GATAD2B, VTI1A, GTF3C2, TBCA, PTBP2, FOXP1, NOP58, ANXA4, IFT81, MB21D2, TACC2, JMJD1C, KANSL1, TRA2A, NQO1, ATP6V1D, SMAD2, MACROD2, IQGAP1, GNB1,
CPLANE1, ITFG1, NDUFS1, GFPT1, PLEKHA6, SF3B1, CELF1, TJP1, SEC13, ATP5F1B, EPS15, SUPT6H, ARHGAP12, ADAM10, AXL, XBP1, EXT1, SRGAP1, GBE1, MLXIP, PRKCSH, TRPM7, TMEM44, HSP90AB1, WDR44,
ZNF148, TRRAP, ASAP1, SERPINB6, BAIAP2L1, PATJ, UBE2E2, CRLF3, RAB1A, HSPG2, TANK, PRPF3, GATD1, EMP2, LRPPRC, PDXK, LRMDA, TTC28, NTRK3, DDX46, CNKSR3, AKAP9, UBE2N, GPC6
